Set: ACSL3
Species: Homo sapiens
Database: Harmonizome dataset LINCS L1000 CMAP CRISPR Knockout Consensus Signatures
Description: acyl-CoA synthetase long-chain family member 3. The protein encoded by this gene is an isozyme of the long-chain fatty-acid-coenzyme A ligase family. Although differing in substrate specificity, subcellular localization, and tissue distribution, all isozymes of this family convert free long-chain fatty acids into fatty acyl-CoA esters, and thereby play a key role in lipid biosynthesis and fatty acid degradation. This isozyme is highly expressed in brain, and preferentially utilizes myristate, arachidonate, and eicosapentaenoate as substrates. The amino acid sequence of this isozyme is 92% identical to that of rat homolog. Two transcript variants encoding the same protein have been found for this gene. [provided by RefSeq, Jul 2008] (NCBI Entrez Gene Database, 2181)
Link: https://ncbi.nlm.nih.gov/gene/2181
Set type: gene perturbation
Association: gene-gene associations by differential expression of gene A following perturbation of gene B
Measurement: gene expression by L1000 assay

Increased expression (249):
FGFR3, MAGEA3, PCNA, TCN1, CA2, PAK1, UPK1B, GUCY2C, STK10, S100P, CSRP3, MAGEA12, SMAD3, GATM, TMEM230, SERPINB3, S100A9, SLC25A37, TMEM45A, KRT6A, SERPINE2, FERMT1, SNX5, PLOD2, TNS3,
SRSF1, MARCKS, NOP56, BIRC2, ANXA6, S100A7, GLDC, BLTP2, SLC23A2, SOBP, SERPINA5, SLC39A14, DAPK1, GNAQ, CAPRIN2, ABCG2, GALNT12, ADORA2B, FXYD3, CREB3L1, CTSS, IFI44L, NHERF1, ATRN, UGCG,
CSTA, ELP1, TNFRSF10B, LOXL2, RNF128, PLTP, SERPINB4, NSFL1C, SMC1A, CD14, LY6D, HLTF, COPS7A, F2RL1, MAGEA1, FOXD1, PSIP1, CDC20, PTPRN2, XIC, RSAD1, IKBKE, HAL, AP1S2, CREG1,
CLDN10, COL5A1, CYP4F3, PTPRZ1, IQGAP2, ALDH3B2, SNRPB, TNFAIP2, RARRES1, FAM3C, SLC2A5, WNT5A, DHRS2, ALDH3A2, DST, CKAP4, PIP5K1B, EGFR, ABCC5, LYPD3, VNN1, PLCE1, PITX1, PLXNC1, PLBD1,
CELSR1, CRISP3, DKK1, MNAT1, VPS16, KCNJ15, FCGR3B, DDRGK1, BLVRB, ATP2C2, EFHD2, PI3, ANO1, PRNP, SYNE2, CLCA2, SPATS2, SLC4A1, KIF20A, MAN1C1, PTCH1, EIF4G3, TPBG, VPS13B, FMO1,
ENC1, ALDH18A1, TNC, IDH3B, LRRC59, MUC5B, SAMHD1, P4HB, MACF1, TCF4, NELL2, PGAM1, SEC14L1, EIF2S3, IPO7, CCR1, SLC4A4, BANK1, TFRC, PDGFC, CYP26B1, CANX, INAVA, MYO7A, FBN2,
HOXB7, HHEX, CLEC11A, NPL, OAS3, ZNF750, IRF8, LOXL1, GSDME, HMGCS2, HS3ST1, DSTN, CRNKL1, NAGK, UST, CANT1, HSP90B2P, MEF2C, HNRNPL, SLC25A13, CD59, FOXL2, LIMA1, SH2D4A, PDZD2,
EHBP1, VWA8, SLC14A1, TMPRSS4, CDK14, TYMS, C3orf52, DMD, GSTA4, UBE3C, SPARC, IGSF3, PECR, EMP3, ACTN1, C2CD5, GLIPR1, MARCHF3, XPO7, COL1A2, SPEN, PRKCA, CLNS1A, GSAP, COL6A2,
LAT2, KYNU, LTBP1, HILPDA, FNDC3B, HERPUD1, SORL1, ENTPD3, SLC22A4, MFHAS1, GLG1, PROM1, SLPI, IMPA2, CHST15, CD164, GSR, ASPH, MYRF, FDXR, CYBB, LRP4, DDX11, ERAP2, IFIT1,
ALAS2, TLCD3A, HPCAL1, TESC, SCPEP1, HAPLN1, BMAL2, FGL2, COL15A1, XAF1, EIF4G1, TRPC1, SSX1, CA12, DSE, PFKL, APMAP, FDX1, PSD3, TMEM164, ME2, BNIP3, MED22, PRKAR2B

Decreased expression (250):
CRABP1, CXCL14, CRYAB, LSM5, TSPYL5, AREG, PCP4, TXNDC9, NNMT, TM4SF1, ASS1, SKIC8, FABP4, AZGP1, GNG11, NPY1R, GULP1, STMN2, CYP1B1, ATF3, CLPX, RNPS1, TFPI2, SLCO3A1, SST,
ADIRF, RTN2, APOD, FRZB, MMP3, ACKR1, TARP, CHRDL1, TUBA4A, CLEC3B, ADGRF5, SLC25A46, MAOA, RNASE1, CFB, IGFBP2, LCP1, HSPA1A, NPY, CHRNA3, KRT14, LUM, ADH1B, SLCO2A1, SC5D,
JCHAIN, MT1M, RAPGEF5, TUBB2A, NMU, SEZ6L2, PENK, MFGE8, GNAS, ZBTB16, A2M, PEG10, ADIPOQ, PDE2A, NEFH, CGRRF1, PPL, ARMCX6, CPE, COXFA4, AOC3, CHAC1, RBX1, RGCC, HLA-DQA1,
CD3D, ST6GALNAC5, HAT1, PELI1, CLDN5, HOXD1, CASP10, ISG20, ICA1, COBLL1, COMP, TRAF5, IL1R1, BEX4, JUND, BCAT2, CSRP1, EMP1, PRSS8, MAL, EIF1AY, KCNS3, PTP4A3, NKX2-1, RARRES2,
SCUBE2, GLS, PTGDS, CES1, ZMYM2, ADRA2A, COX7A1, ZBTB18, CDH1, AGT, ARG2, RGS5, PTPRK, ORM1, GMFG, TIMP3, FNBP1, ELOB, THBS4, GIMAP6, C14orf132, EGR2, CNN1, HMGN4, CD2,
DNASE1L3, PCDH9, FAM171A1, NPR1, PSMD13, ZDHHC4, FABP1, LYRM1, ZW10, H2BC12, CD1E, HPN, BIK, ARHGAP29, GUCY1A1, ZNF410, POLR2D, RNF5, CAVIN3, CLIC2, PDLIM3, OLFM4, PRUNE2, DIPK1A, ZNF217,
CD320, TSC22D2, ATP5F1E, MMP7, KLK6, CCL19, DYNC1I2, COX7A2, FOLR1, MSMO1, SLC7A11, IRS1, ADGRL4, MCAM, COL14A1, CHKB, ABCB1, PPP1R16B, CEP57, PHYH, CD36, CPB1, GPA33, CHN2, SPINK1,
ORC4, KAT8, NEK3, EFNB2, PLIN1, CD52, CA4, VTCN1, UBB, GTF3A, CD1B, PELO, SORBS1, PDE9A, NSDHL, UROD, PDCD4, MYL6, REG1A, KRT15, UBE2E3, ADGRL2, CLDN3, ICAM2, METTL5,
SORBS2, MRPL22, TCIM, MPC1, SUMO1, FBLN1, KIF1A, GUK1, CCL21, ESR1, VWF, PFDN4, DLK1, C5orf22, NEFM, MOXD1, ZWILCH, ORMDL2, SIRT3, PSMA4, CSNK2B, DPP8, FKBP5, PTPRM, IL6,
PTGER4, DGUOK, KCNE4, KLHDC10, PDCD10, ATP5ME, PDLIM4, CALCRL, IL7R, TRNAU1AP, LPAR1, TFPI, AGL, TUT7, DOK5, RELN, KLK5, KLK3, ESYT1, CX3CL1, TES, NEU1, PLA2G2A, MT1E, PLA1A
